Gene list: Non-Pharmacological Metabolic Capable Ameliorating GSE137456 1
Species: Mus musculus
Database: Enrichr library RNAseq Automatic GEO Signatures Mouse
Study: GSE137456
Set type: genes differentially expressed between conditions of a GEO RNA-seq study

Up-regulated or higher (250):
2900026A02Rik, 3110053B16Rik, Abcc6, AC132444.6, Acot7, Actg1, Adamts7, AI661453, Aldh1l2, Ampd3, Ap1g2, Ap1s3, Apaf1, Apoa1, Arf5, Asap1, Aspdh, Ass1, Atp8b5, Atxn1l, BC029214, BC089597, Bcl6b, Birc3, Bnip5,
Bri3bp, Btnl9, C920009B18Rik, Ca3, CAAA01147332.1, Cables1, Cacna1e, Camk1, Camsap3, Ccbe1, Ccl19, Ccm2l, Cd22, Cd247, Cd40, Ces2d-ps, Cfap251, Ciita, Cimip3, Cimip5, Clec2h, Clic3, Clvs2, Cmtm8, Cngb1,
Cntd1, Cntn1, Cox5a, Crebbp, Csnk2b, Ctla2a, Ctu2, Cyfip2, Cyp27a1, Cyp2j9, Cyp4f14, Cyyr1, D430019H16Rik, Dcbld2, Ddah1, Ddt, Dennd3, Des, Dlat, Dlgap1, Dnase1l3, Dock6, Dok4, Dynlt1a, Dynlt1c,
Eeig2, Egfl7, Emp3, Erdr1x, Exoc3l2, Faah, Fam167b, Fam171a1, Fam180a, Fam43a, Flt1, Flt4, Frrs1, Fscn1, Fxyd1, Gapdhs, Gcnt2, Gga3, Ggnbp1, Gimap3, Git2, Gm13394, Gm17952, Gm18716, Gm19040,
Gm21244, Gm2a, Gm3336, Gm4459, Gm4956, Gm7609, Gm9762, Gp6, Gpihbp1, Grk1, Gstm1, H2-Q5, H2-Q7, Hba-a1, Hba-a2, Hk1, Hnrnpa0, Hsd17b6, Hyi, Iah1, Ica1, Icam4, Ier2, Igfbp2, Ighd,
Ighm, Igkc, Il18rap, Il2rb, Inpp4a, Irak3, Jchain, Kank2, Kif21b, Kif24, Kit, Klf2, Klf4, Klhl26, Klhl32, Klkb1, Krabd3, Large2, Lipc, Loxl3, Lrrc39, Lrrc61, Lrrc8c, Lsp1, Lynx1,
Map3k12, Map3k20, Gck, Mapk12, Mapre3, Mast3, Mbd6, Mbnl3, Mid1ip1, Mlxipl, Mn1, Mpg, Mrgpre, Muc6, Mus81, Naca, Napepld, Ndnf, Neil2, Neurl2, Nfia, Nfix, Nfx1, Nipsnap2, Nos3,
Notch3, Notch4, Notum, Nrgn, Paox, Pbx2, Pdcd5-ps, Pde1a, Pde4c, Pde5a, Pear1, Phactr1, Pigx, Pla1a, Plcxd1, Plp1, Pogz, Ppp3ca, Prkce, Prmt2ip, Ptgds, Ptp4a3, Rab9, Rarg, Rasgrp2,
Reck, Rgr, Rilp, RP23-234F23.1, Rpia, Rsrp1, Scnn1a, Serpinf1, Setd4, Sh2d3c, Sh3rf3, Shf, Sipa1, Slamf6, Slc13a2, Slc39a4, Slc8b1, Slc9a9, Slco3a1, Smad1, Snca, Sox18, Sp100, Spag7, Sptb,
Srcap, St8sia4, Stab1, Swap70, Tbc1d24, Tbx2, Tcf7, Tcf7l1, Tecr, Tgfb1i1, Tgfbr3, Tgif2, Tll1, Tmem131l, Tnr, Trmt112-ps2, Unc5c, Vwce, Wdr83os, Zfand4, Zfp467, Zfp488, Zfp708, Zfp710, Zmiz1

Down-regulated or lower (250):
Rab18, Cyp2d40, Saa2, Cox15, Arhgap11a, Shprh, Usp37, Rab3gap1, Fam25a, Zmynd19, Parp1, Man1b1, Sack1c, C8a, Snrnp35, Kifap3, Mtnr1a, Tbl2, Eif4g2, Selenof, Ripk1, Gm6210, Orm1, E2f8, Tmem64,
Pnpo, Mtus1, Gm4518, Gm10780, Cfb, Zap70, Rhbdd3, Endod1, Zfp1, Elmod2, Tomm70a, Clpb, Gm7204, Adam9, Acp2, Ppp4r4, Twnk, Lyplal1, Yy1, Entpd4b, Sec11c, Poglut1, Mtmr6, Zfp426, Prg4,
Snx13, Hpx, Sap25, Arl1, Pfn2, Sdhaf2, Saa3, Gm10241, Fgg, Nudt13, Bet1l, Nucb2, Pacc1, Prtn3, Clptm1l, Zfp65, Stoml1, Ncbp2, Alg9, Colgalt1, Lpgat1, Phf10, Cyb561, Pdxdc1, Qsox1,
Nifk, Entpd4, Zscan22, Otud6b, Foxn2, Ece2, Serpina10, Supt20, Robo1, Itih4, Cacul1, Tm6sf1, Nap1l4, Spp1, Hp, Slc34a2, Fam3c, Gm12070, Mterf1b, Tmem120a, Gm10288, Nme2, 1810009A15Rik, Gm28557, Wdr3,
Nemf, Homer1, Abhd2, Zfand2a, Gm17084, Tbcd, Dars2, Saa1, Gm6206, Zkscan5, Slc9a6, Aldh1a7, Orm2, Tapt1, Rpap3, Triap1, Pcm1, Gtf2e1, Cgref1, Cog5, Gm10557, Agtpbp1, Pnma8c, Ccdc167, Dnajc28,
Klhdc4, Atox1, Gm14117, Usp22, Il18bp, Bmpr1a, Mrpl16, 3110001I22RIK, Emc3, Ntrk2, Jak3, Syne4, Plk4, Plcxd2, Gm12416, Afg3l1, Med17, Zfp664, Slc18a1, Fcor, Zng1, Zfp1007, Tmem184c, Lypd1, Commd8,
Ptk2, Bmi1, Mrps23, Slc35b4, Ywhaq, Galnt1, Reep5, Adgrv1, Trp53rka, Kif5b, Tcta, Ikbkg, Zbed6, Or5m3b, Lcn2, Vsig4, Slc38a10, Mogat1, Cfh, Ptpra, Fgb, Trim23, Slc27a4, Ttf2, Gm15459,
Dnajc10, Eif4e, Cpb2, Smyd1, Slc35e1, Nek9, Zcchc17, Clns1a, Nol8, Cfd, Itih3, Ssr4, GM20388, Zfp786, Fga, Heca, Rbm12b1, Fam114a2, Tcf12, Atg12, Prpf4b, Steap4, Srp54a, Abcb1b, Serpina11,
Wsb2, Nat1, Med20, Ccdc159, Fgl1, Lrg1, Ccdc117, Icmt, Fam199x, Ints11, Slc9d1, Gm19680, Serpina3n, Slc35a5, Brcc3, Frzb, Nek7, Cfap97, Gm4332, P4hb, Fosl2, Pcgf5, Wdr7, Ppme1, Nnt,
Hs2st1, Fktn, C4bp, Slc39a11, Apcs, Atp13a3, Eaf1, Zfyve1, Lrp11, Prps1l3, Ptch1, Gm11953, L3mbtl2, Gm12481, Pcdhgc3, Edem3, Treh, Herc4, Nol11, Tpt1-ps3, AB124611, Ngly1, Eif3j2, Nutf2-ps2, Slc39a1
